Organism: Homo sapiens
Source: Enrichr library LINCS L1000 Chem Pert
Set type: genes differentially expressed after treatment with a drug or compound
Resource: https://clue.io/

Up-regulated or higher (77):
- CTRB2 (chymotrypsinogen B2)
- ERLIN1 (ER lipid raft associated 1)
- CASKIN2 (CASK interacting protein 2)
- POLD4 (DNA polymerase delta 4, accessory subunit)
- ERGIC3 (ERGIC and golgi 3)
- HSPA13 (heat shock protein family A (Hsp70) member 13)
- EP300 (EP300 lysine acetyltransferase)
- PMP22 (peripheral myelin protein 22)
- PMPCA (peptidase, mitochondrial processing subunit alpha)
- INF2 (inverted formin 2)
- PPAN (peter pan homolog)
- AAGAB (alpha and gamma adaptin binding protein)
- NPEPL1 (aminopeptidase like 1)
- CD81 (CD81 molecule)
- VIPAS39 (VPS33B interacting protein, apical-basolateral polarity regulator, spe-39 homolog)
- CEP97 (centrosomal protein 97)
- ITGB3 (integrin subunit beta 3)
- SOX11 (SRY-box transcription factor 11)
- ADRA1A (adrenoceptor alpha 1A)
- NR2F6 (nuclear receptor subfamily 2 group F member 6)
- PNLIPRP2 (pancreatic lipase related protein 2 (gene/pseudogene))
- ATXN10 (ataxin 10)
- WNT7A (Wnt family member 7A)
- FAM234B (family with sequence similarity 234 member B)
- ERAP1 (endoplasmic reticulum aminopeptidase 1)
- AGO2 (argonaute RISC catalytic component 2)
- CCKAR (cholecystokinin A receptor)
- ADCYAP1 (adenylate cyclase activating polypeptide 1)
- MACO1 (macoilin 1)
- LOC389906
- NPBWR2 (neuropeptides B and W receptor 2)
- PRY (PTPN13 like Y-linked)
- KHDRBS3 (KH RNA binding domain containing, signal transduction associated 3)
- EID1 (EP300 interacting inhibitor of differentiation 1)
- PRPF18 (pre-mRNA processing factor 18)
- ASS1 (argininosuccinate synthase 1)
- BNC2 (basonuclin zinc finger protein 2)
- IL16 (interleukin 16)
- KNL1 (kinetochore scaffold 1)
- TMEM258 (transmembrane protein 258)
- DECR2 (2,4-dienoyl-CoA reductase 2)
- PPP1R14B (protein phosphatase 1 regulatory inhibitor subunit 14B)
- BEST2 (bestrophin 2)
- BAZ2A (bromodomain adjacent to zinc finger domain 2A)
- CRBN (cereblon)
- CDHR1 (cadherin related family member 1)
- RARB (retinoic acid receptor beta)
- TBC1D1 (TBC1 domain family member 1)
- CLN3 (CLN3 lysosomal/endosomal transmembrane protein, battenin)
- RPL18 (ribosomal protein L18)
- ACAA2 (acetyl-CoA acyltransferase 2)
- SYNGR3 (synaptogyrin 3)
- KCNK7 (potassium two pore domain channel subfamily K member 7)
- PTK2B (protein tyrosine kinase 2 beta)
- GPATCH1 (G-patch domain containing 1)
- WASHC3 (WASH complex subunit 3)
- KAZN (kazrin, periplakin interacting protein)
- ING1 (inhibitor of growth family member 1)
- FBXO9 (F-box protein 9)
- ESR1 (estrogen receptor 1)
- AKAP9 (A-kinase anchoring protein 9)
- PKLR (pyruvate kinase L/R)
- DTL (denticleless E3 ubiquitin protein ligase adapter)
- WSB2 (WD repeat and SOCS box containing 2)
- NSDHL (NAD(P) dependent 3-beta-hydroxysteroid dehydrogenase NSDHL)
- ST3GAL6 (ST3 beta-galactoside alpha-2,3-sialyltransferase 6)
- AMZ2 (archaelysin family metallopeptidase 2)
- ALDOB (aldolase, fructose-bisphosphate B)
- FBXO11 (F-box protein 11)
- ANKRD12 (ankyrin repeat domain 12)
- EDA2R (ectodysplasin A2 receptor)
- SMC1A (structural maintenance of chromosomes 1A)
- REEP4 (receptor accessory protein 4)
- INTS9 (integrator complex subunit 9)
- MYCBP2 (MYC binding protein 2)
- B4GALT4 (beta-1,4-galactosyltransferase 4)
- PMM2 (phosphomannomutase 2)

Down-regulated or lower (52):
KCNA6 PIGB RASGRF1 XBP1 CSPG4 NALF2 ARHGAP25 ACKR4 NOX4 GPRASP3 ATF7IP IDH2 OXA1L CACNB1 APRT ARHGAP33 H4C4 PPID ACRV1 CPNE6 PSMA7 CAPN9 RAD9A BABAM2 CREBBP
CALU CRYZ ARL2BP DPP3 ADCY2 CMAS B4GALT1 BHMT2 CAPRIN1 CCDC33 CBLB EPB41L1 COMT CYFIP1 CALM1 HPCAL4 PPIG CCHCR1 BEX4 SOX4 CHRNA4 NR3C1 CALD1 ACYP2 PRG4
CD164 AGBL5

Gene list: CPC004 HCC515 24H-exemestane-10.0
